Belzutifan_MIA PaCa-2
Homo sapiens, Harmonizome dataset Tahoe Therapeutics Tahoe 100M Perturbation Atlas

Belzutifan perturbation in MIA PaCa-2 cell line (Tahoe Therapeutics)

Set type: drug perturbation
Association: gene-drug perturbation associations by differential expression of gene following drug perturbation
Measurement: gene expression by RNA-seq

Increased expression (100):
GAPDH HSP90AA1 HSP90AB1 EREG WWTR1 RPS12 SERPINE1 POTEF RUNX1 TFPI CD44 RACK1 ZBTB38 BIRC3 RPS2 BIRC2 CXCL8 SVIL KMT2E RTN4 ANGPTL4 DST CXCL1 EIF4G1 PODXL
TGM2 FOSL1 TXNRD1 EEF2 SON KTN1 ERRFI1 NPM1 TPM3 S100A11 ZFP36L1 KLF6 EIF4G2 RPL3 P4HB BRD2 ITGB1 PABPC1 RPL4 PHLDB2 PLK2 SDCCAG8 ASAP1 SOX9 PHLDA1
HOMER1 TSC22D2 HSPA8 ADAR TPI1 WDR43 PAPOLA PKM HDAC9 RPL36 OSBPL8 CAPN2 YWHAG TRIM55 ATP2B4 JUN TRIP12 RPL18 CAPRIN2 CSDE1 ANXA1 LDHA KPNA4 VEGFC RPL12
PCDH1 RPS19 CDCP1 HLA-A APLP2 ERC2 LIMA1 CCNL1 ENO1 EMP1 IGF2BP2 SEC24A RAPH1 TRIM14 SET NCKAP1 SRRM2 CHURC1 SPAG9 CXCL3 AREG MB21D2 TOP2A RPL37A CXCL2

Decreased expression (100):
PTMA, RPL35A, NFAT5, TMSB10, TPT1, TP63, TMSB4X, IMMP2L, HLA-B, ZMYND8, SCD, EHBP1, RPS24, CADM2, WSB1, RIGI, AGAP1, RPS6, RPL38, TNS3, STAT1, WARS1, RNF213, SDK1, SEMA3A,
RASSF8, IL1RAPL1, MT2A, GNB1, RPL36A, RPL34, DLG1, EFNA5, LRRFIP1, ZC3HAV1, GBE1, EGR1, RPLP1, SRGAP1, KDM4B, HNRNPA2B1, CLIP2, TIMP2, THSD4, CSMD3, RPS28, ADARB1, RPL23, PARD3, FOXK1,
VIM, CUX1, RPS8, PATJ, KPNB1, OGA, IFIH1, IGF1R, IFITM1, ZNF217, EPHA4, DENND1A, TTC28, CCDC91, TSC22D1, SLC25A36, INTS6, RABGEF1, TFDP2, RSF1, PRELID2, TBC1D22A, TBCA, RPL27A, ZBTB20,
ANKRD11, BABAM2, FOXN3, LRRC49, RAD51B, PDE10A, CFDP1, S100A9, RPL7A, ADAM10, ECE1, HSPA5, FLNB, ISG15, FBXO11, SBF2, RPL39, BIRC6, PTK2, FUS, GLG1, MT1E, HSP90B1, TP53, DOCK11
